GSE109285 PDX1 Mm 2CellTypes
Homo sapiens, Enrichr library Diabetes Perturbations GEO 2022

Study: GSE109285
Set type: genes differentially expressed in disease samples or models against controls
Resource: https://appyters.maayanlab.cloud/#/Gene_Expression_T2D_Signatures

Up-regulated or higher (171):
MMP13, MYO16, EDN3, EPHB4, LITAF, NPC1L1, MMP9, MEOX1, BMP2, FGF1, LARS2, MAS1, TEX26, SPATA25, ID1, SPATA33, MDFIC, SEL1L3, HVCN1, CD40LG, ACAP1, TYROBP, PNLIPRP2, DES, PGF,
CD3E, CTRB1, TMEM26, BATF, ALPL, AMY2B, CACNA1H, CELA1, CPB1, GFRAL, DAB1, PIK3AP1, PLK3, CELA2A, PTGER3, MFAP2, CBLC, CACNG5, UBE2QL1, COL26A1, MAFB, PNLIPRP1, UMODL1, HSD17B3, MANSC4,
SYNDIG1L, RASGEF1C, DDI2, CTSC, ASCL1, CPA1, SCT, DMBT1, SERPIND1, CUZD1, MAFF, PNLIP, PRELP, RNASE1, CD6, GP2, MOAP1, THBD, HSPG2, GNAT3, PRSS2, HEYL, PSAPL1, CCDC3, STAC2,
GCG, GIMAP7, RGS6, SACK1E, TFF2, CELA3B, C7, CD14, GPR160, AVPR1B, AMDHD1, PPP1R36, POLR2F, CRYBA2, NPM3, DIRAS1, UPK3A, ADAM32, TTR, MYC, AARD, CEL, LKAAEAR1, EMP1, NRXN3,
CORO1A, SERPINI2, CLDN4, HS3ST1, ISM2, HTR7, FBLN5, SPINK1, ANXA1, KRT77, SYCN, TUBB1, CYP1B1, HHATL, CTRL, GPC6, LUM, LY6K, SORCS2, HMGA1, CD52, CAV2, TYRO3, ZG16, PRR7,
SOSTDC1, GYS2, POU2AF1, ZFP36L1, PLA2G1B, STC2, KRT19, CCL19, CXCR5, FAM20A, LSMEM1, COX6A2, CAV1, CLPS, ANGPT1, CCM2L, SNTG2, KLK1, LAPTM5, SLC7A2, ARHGDIB, TMEM37, CLDN1, SLC24A3, SLC38A5,
ATOH8, SORCS1, RAC3, EDAR, GFRA3, THBS1, RBFOX3, CD79B, ITIH2, CITED1, NGF, FMOD, CBS, CYBA, ADAMTSL1, KIRREL2, AQP8, ADAMTS1, CIMIP2A, LAMA5, CSF3
